# Wolfram syndrome UMLS CUI-C0043207 mouse GSE15293 sample 695

Organism: Mus musculus
Source: Enrichr library Disease Perturbations from GEO
Set type: genes differentially expressed in disease samples or models against controls
Resource: http://www.ncbi.nlm.nih.gov/geo/

Up-regulated or higher (250):
1500035N22Rik, 2010315B03Rik, 2610203C22Rik, 2810002D19Rik, 3830408C21Rik, 4831440E17Rik, 4832441B07Rik, 4930426D05Rik, 4930526H09Rik, 5031425E22Rik, Grp, 5730471H19Rik, 6030422H21Rik, 6430553K19Rik, 6720422M22Rik, 7030407O06Rik, 9530036O11Rik, 9530085L11Rik, 9930017N22Rik, A230065C20Rik, A830021M18Rik, Aard, Abhd1, Ada, Adat2,
Adgrf4, Agap3, AI605517, Akr1b8, Amacr, Ankrd33b, Ap1s3, Apaf1, Apoc1, Arf5, Arhgap35, Armc7, Atm, Atp10d, Atp6v1c2, AU020745, AU041480, AW987390, B330016D10Rik, B930012P20Rik, Baiap3, Barx1, Bbof1, BC023969, Bcat2,
Bfsp2, Bhlhe22, Bloc1s2, Bnip5, C030014I23Rik, C030034I22Rik, C030044M21Rik, C79557, Calb2, Calcr, Capn3, Capsl, Catsperz, Ccl9, Cd300lf, Cd3d, Chadl, Cln6, Coasy, Cox18, Cthrc1, D030055H07Rik, D030063E12, D18Ertd169e, D330050G23Rik,
D430033H22Rik, D630024D03Rik, Daam1, Dlx1as, Dmrta2, Dnaaf19, Dnah7a, Drc1, Dync1li1, Egfl6, Ehbp1l1, Eml2, Epop, Esyt3, Evc2, Fabp7, Fam219b, Fgfbp3, Fhad1, Fibcd1, Fkrp, Folh1, Fpr-rs4, Gabra3, Galnt9,
Garem2, Gars1, Gatd1, Gatm, Gimap1, Gins4, Gm10710, Gm13112, Gm19439, Gm5148, Gm6756, Gm7788, Gm9799, Gprin2, Gramd1c, Grik1, H2-T23, Hdac8, Hes5, Hhex, Hnrnpl, Hoxd4, Hspa1b, Htr3a, Ifit1bl1,
Ipo9, Jun, Klhl35, Krt12, Krt77, Lad1, Lcn2, Ldb2, Lgals3, Lmo3, LOC100504898, LOC100505027, LOC100505088, Lrrc57, Lrrc75b, Lsm11, Lsm2, Magel2, Magt1, Mapre1, Mapre3, Max, Mcam, Medag, Mindy4,
Mir100hg, Morc1, Msrb2, Myh7b, Myo7a, Myom3, Nat8f5, Nfs1, Nkx6-2, Nmnat1, Nudt21, Nxph2, Ocel1, Ociad1, Olfml3, Otof, Pafah1b3, Pakap, Pam, Pcsk9, Pdlim4, Pgm1, Phgdh, Phtf1, Pi4k2b,
Pkib, Plin4, Rbp7, Polr3gl, Ppie, Ppip5k1, Ppm1m, Prelp, Pros1, Prpf18, Prph, Prr16, Psg16, Ptx4, Pus7, Pygl, Rbm28, Rdh13, Rep15, Rhoc, Rhou, Rims1, Rlbp1, Rpp25, Rsph3b,
S100a4, Samd14, Sap30, Scn2b, Serpina3g, Slc15a4, Slc17a5, Slc23a3, Slc67a2, Slc6a11, Smco3, Snhg26, Spag5, Speer8-ps1, Spz1, Stard3nl, Stbd1, Supt7l, Syce1, Taf5, Tagap1, Tbc1d17, Tceanc2, Tescl, Tiparp,
Tjp3, Tmem178, Trhr, Trp53bp1, Tuft1, Ube2t, Usp24, Vit, Vsig8, Xlr3b, Xlr4c, Zbtb12, Zbtb16, Zbtb3, Zcchc3, Zfp14, Zfp146, Zfp189, Zfp429, Zfp58, Zfp60, Zfp758, Zfp85os, Zfp9, Zfp994

Down-regulated or lower (349):
Slc18a3 Strip2 Rasgrp2 LOC624295 Ano3 Pdlim2 Gm38457 D11Ertd80e Crip1 Serpina9 Kcnab1 A030001D20Rik Ryr1 6720475J19Rik Zfp1006 H2ac23 A730073F16RIK 2310076G05Rik Myoc Gm14022 Slc10a4-ps B230104F01Rik Lncpint AA408213 Penk
B230303O12Rik 2310066F23Rik C130090I23Rik 2310035P21Rik AU019157 Adora2a Cacna2d1 2900072G11Rik Hbb-b1 Aox3 Gng7 4933429H19Rik Trim13 Kdelr3 Dctd Rarb Neu2 Lhx8 Lrp1b Sertad4 Slc12a2 Astx5 Foxc2 Slc35d3 Atf7ip
Tbc1d4 Calml4 Tmem63a Samd5 Ddr2 Ywhaz 9530086O07Rik Zfp420 Hba-a2 Abi3bp Rem2 Lyz2 Gpat3 2210418O10Rik Cap1 Ddx4 Stk25 Gm15527 Klhl7 LOC552873 Alad Apoa2 Gtf3c3 Gpr88 Cfap69
Ppp1r14c 6330436F06RIK LOC100040645 D15Wsu126e Cdh7 Chic1 Mctp1 D9Ertd292e Tmem79 Aspa Zfp939 Btbd8 Pde10a Pdcd5-ps D1Ertd564e Pde1b Ifi30 Sinhcaf Sult2b1 E330037M01Rik Sstr1 Rmst Zfhx2 D10Ertd761e Scaf1
Gm19710 Robo2 Oasl2 Golm2 Slc38a5 H2bc18 Mrps12 Hpca Col11a2 Mag Mymx Tsc22d1 E030016H06Rik Atoh1 Pla2g4e Speer4a2 Rcvrn Cd96 A730056A06Rik Atp2b1 Igf2 Dnm3 Dap3 Lingo3 B430203I24Rik
LOC102640985 LOC102635290 Lsm12 Anxa3 Rpgrip1 Mlf1 Arv1 AA408396 Npas4 9330118A15Rik Rasgrp1 Ppp1r14a Th Mss51 LOC553093 Zswim6 Gm3373 Gas5 Klk6 Uevld Adamts15 Nos1ap Gm7536 6430500C12Rik LOC100505062
Rhoj Ang Gfra1 9630010G10Rik 2310050P20Rik Egr1 Hbb-b2 D930050J11 Ermardl1 Gkn3 9430082L08Rik C030004M13Rik Atraid Alas2 5330423I11Rik BB086117 Arpp21 Sod3 Fbxo32 Fras1 Ifi205 Zer1 Snord47 Col11a1 Abcb10
Ogn Shb Tbx1 Gpr6 Syndig1l Rerg Kcnd2 Kcnk2 Gpr155 Fa2h Dmtf1 Egr2 Sema3e Egfem1 Echdc3 Arg2 Fbxw24 Cldn11 Serping1 AU018552 C230011H18Rik D19Ertd409e Erbin 6030451C04Rik Actn2
D330040H18Rik Scn4b 2900027M19Rik BB045044 Tagln Tsks Malat1 Chst15 Rgs7bp AU022229 Acap2 Mtm1 Robo4 Adamts4 Ido1 Rgs9 D5Ertd255e Phactr1 Zc3h4 Prune2 Isl1 Il9r Sema6d Zfp458 Ecrg4
2900012M01Rik Zbtb32 Slc27a2 Zfp983 Dmkn 6330418B08Rik Pmch Gm10482 Ppp1r3e Ago2 F5 Cep78 Inf2 Spp1 2900022M07Rik Mir138-2 A930041H05Rik Phldb2 5830407P18Rik Cyp2s1 Gm2897 Tmem125 Gm6556 Zfp217 Prg4
Reck 6330415B21Rik Slc47a1 A230055J12RIK Drd1 Fgfbp1 Mir1931 Fastkd1 Tmx4 Stk26 Mageb16 A230103L15Rik BC001981 Gm8267 Kcnq5 Ciart 9530059O14Rik 9930031P18Rik 2610027H17Rik Aldh1a1 Oprk1 D5Buc30e Igkv6-23 Rasd2 B3galt1
Rbks Decr2 9130230N09Rik Gprin3 Slc13a4 Rxrg Ccr6 Pcp4 1200015M12Rik Lum Mal Fpr2 Mtmr7 Asb11 Ptprb Oprd1 Efhd1 Mllt3 Myl9 Psg28 9430027B09Rik Mog Tnni1 BB211804 Rgs4
Sox5os1 Tac1 Pura Gdpd3 Tmem87a Gpx6 A230061C15Rik C77949 Onecut2 C030011L09Rik Nxf7 Vmn2r29 Mcm6 Drd2 Guf1 Gnb1l Wdr83os AU019752 Osbpl3 Trf Nexn GM19913 Sh3rf2 Shisa4 Ints6l
Gm11772 H2-Eb1 Vwf Or5g26 Ppp1r1b Pop4 GM19586 Igkv4-72 Foxp1 A130004G11Rik Rbms1 Sgpp2 Jakmip1 Pdia5 Wfs1 9430013L17Rik Lgi2 Zswim8 Dbp 9030612E09Rik Pou3f1 1500004A13Rik Snhg14 Rps9

Study: GSE15293
